Gene list: Sleeve Gastrectomy Pair-Fed Surgery GSE53782 1
Species: Mus musculus
Database: Enrichr library RNAseq Automatic GEO Signatures Mouse
Study: GSE53782
Set type: genes differentially expressed between conditions of a GEO RNA-seq study

Up-regulated or higher (250):
Lzic, Spo11, Insrr, Fanci, Clec7a, Rbm3-ps, Ift140, Clic6, Mmp3, E4f1, Irf2bp2, Wnk2, Arhgap24, Bend5, Nfic, Alppl2, Hmgb3, Olfml1, Tmem35a, Zscan2, Amigo1, Fgf1, Mcpt2, Slc16a7, Gbp2b,
Igsf11, Flcn, Zfp968, Rnf225, Pacc1, Zfas1, Gm4366, Scg5, Cibar1, Cd81, Crb2, Ttl, Tbc1d31, Ift56, Cyp2r1, Myom3, Rfc3, Dct, Slc14a1, Ska1, Dclk3, AU021092, Slc29a1, Reg4, Spon2,
Slco2b1, Zfp13, Gpr180, Cd99l2, Cyp4f17, Zcchc3, Pmf1, Lrrn2, Gm11847, Tlx2, Epn3, Rcbtb2, Rgs12, Fosb, Psrc1, Hba-a2, Angptl1, Dennd2b, Ssc5d, Coq8a, Smo, Tph1, Hdac11, Fam149a, Glrb,
Ppic, Gm5559, Dclre1a, Mnd1, Chga, Gm8113, Kif22, Sox12, Lrrc17, Tubb2b, Zrsr2-ps1, Ighv1-58, Vegfd, Prr7, Hmgb1, Tulp1, Rtl5, H2bc21, Rnf186, Sfrp5, Lrrc4c, Cep78, Arhgap33, Celf3, Sh3gl3,
Efemp1, Nthl1, Mcpt1, Scml2, Hopx, Gspt2, Ugt2b35, Sptbn4, Arl6, Ranbp17, Cplx2, Ces1g, Wdr6, Smoc2, Gm14681, Fgf7, Nherf2, Ptpro, Syp, Cacng7, Gfra3, Mta1, Rimbp2, Cacna1g, Kifc1,
Ms4a15, Afap1l1, Zfp969, Ces1f, Efs, Ca7, Rtn1, Aifm3, Fev, B330016D10Rik, Shisa2, Gm10286, Fgfbp3, Fam89a, Sybu, Peli2, Gm14914, Rbp4, Maz, Vav3, Cdk5rap1, Pi16, Ces1d, Coro2b, Galnt17,
Nr2e3, Msh2, Bex2, Metap1d, Nptx1, Col11a2, Igkv4-58, Mcph1, Scube3, Zfp607b, Cbr3, Fndc10, Rbp1, Cldn5, Rcn1, RP23-313J14.7, Zkscan17, Cntfr, Nkx2-2, Carmil3, Ugt2b5, Sdhaf3, Vim, Cited4, Ephb4,
Tle6, Iyd, Ugt2b36, Gm14633, Rps18-ps6, Nrep, Fam110b, Sst, Pgbd1, Mdga1, Ttc23, Gm45140, Arhgap39, Krt15, Sdc2, Trgc2, Maged1, Ckap2, Cep112, Cnn3, Dab1, Cd1d1, Cfap410, Asic3, Pld5,
Rgs16, Fbxl16, Rgs10, Aox1, Mkx, Stx17, Ces1c, Arhgef28, Ccl24, Ptprt, Svip, Gfra2, Ovgp1, Agap3, Ptch2, Tgif2, Ccdc125, Npepl1, Scg3, Lipt2, Enpp5, Gstm2, Slc1a2, Wif1, Gper1,
Siglech, Fam216a, D630039A03Rik, Tpbg, Zfp945, Heyl, Pbx3, Arhgap8, Slc25a23, Anks6, Dmp1, Lmx1a, Armcx6, Iqce, Pou2af3, Ncapd2, Maged2, Gdf15, BC021891, Ggact, Egfl8, Notum, Dgkg, Mt2, Trip6

Down-regulated or lower (250):
9930012K11Rik, Abcb10, Abi1, Acox2, Actr2, Actr3, Actr3-ps, AI481877, AI661453, Aldh3b1, Alpk1, Ank3, Anxa7, Ap5b1, Aplp1, Apoc2l, Arf2, Arhgef7, Arid3a, Arnt2, Asap1, Atp10b, B4galnt2, B4galt1, Bach1,
Bahd1, Bambi-ps1, Birc3, Blcap, C330018D20Rik, Capza1, Card14, Casp8, Cast, Ccdc116, Ccdc186, Ccdc71l, Cd2ap, Cdc42se2, Ceacam1, Cilk1, Clca4b, Clca4c-ps, Coq10b, Coro1c, Ctnnd1, Cyb561, Cyfip1, Cyth1, Daam1,
Derl3, Dll4, Dnah10, Dsc2, Edem1, Edn3, Eeig1, Eepd1, Efhd2, Eif4ebp3, Emp1, Epb41l4b, Eps8, Ereg, Ermp1, Ezr, F2rl1, Fam3b, Fgd6, Fpgt, Frk, Gabrr2, Galns, Gcc1, Gch1,
Gcnt3, Gm10108, Gm12033, Gm14137, Gm14388, Gm18830, Gm20458, GM20503, Gm2541, GM26602, Gm29427, Gm5560, Gml, Gml2, Gnai3, Gnb5, Gng12, Gpr160, Gpsm1, Grhl3, Hapstr1, Heph, Herc4, Hk2, Ift22,
Ighg1, Ighg2c, Ighv1-14, Ighv1-5, Ighv1-52, Ighv1-62-2, Ighv1-75, Ighv1-81, Ighv14-3, Ighv2-2, Ighv2-9, Ighv5-17, Ighv7-4, Ighv8-8, Igkv1-135, Igkv12-41, Igkv12-46, Igkv17-121, Igkv3-7, Igkv4-91, Il4ra, Itga6, Itgav, Itgb4, Itpr3,
Itprid2, Jarid2, Kcnj16, Kctd21, Kctd5, Kdm7a, Klf10, Kras, Ksr1, Lmo7, Lrch4, Lrrc1, Lrrfip1, Lysmd4, Macir, Man2b2, Map2k1, Marveld3, Meak7, Mfap3, Muc13, Mx1, Myo19, Myo1d, Myo6,
Myot, Myzap, Nabp1, Nhs, Nlrc4, Noct, Nos2, Npc1l1, Nrap, Nsf, Nt5e, Nus1, P2ry2, Pals1, Paqr8, Parp12, Pdlim2, Pgs1, Phlda1, Plat, Plekhg2, Ppp4r1, Prdm1, Prdm4, Prepl,
Prr13, Pstpip2, Ptger4, Ptk6, Ptpn12, Ptpn22, Ptpre, Rac1, Ralgapa2, Rap2b, Rap2c, Reg3g, Ret, Rhbdl2, Rin1, Ripk3, Rybp, Samd4b, Samd9l, Sbno2, Sel1l3, Slc23a4, Slc25a22, Slc26a2, Slc28a2,
Slc28a2b, Slc30a10, Slc35d1, Slc35f2, Slc37a1, Slc49a4, Slc6a18, Slc71a2, Slfn4, Smad4, Smap2, Socs3, Specc1l, Spsb1, Stat3, Stom, Stx7, Syap1, Taok3, Tax1bp1, Tc2n, Tent5a, Tfcp2l1, Tfrc, Tgfa,
Tgm2, Tha1, Tifa, Tm9sf2, Tmc5, Tmcc3, Tmem238l, Tpcn1, Tradd, Trim15, Trim25, Trim40, Trp53inp1, Trpv3, Ttpal, Vwa5a, Wsb1, Xk, Xpnpep1, Yy2, Zc3h12a, Zdhhc5, Zfp37, Zfp597, Zscan21
